Organism: Homo sapiens
Source: Harmonizome dataset Tahoe Therapeutics Tahoe 100M Perturbation Atlas
Set type: drug perturbation
Association: gene-drug perturbation associations by differential expression of gene following drug perturbation
Measurement: gene expression by RNA-seq

Increased expression (100):
MEST, VEGFA, NPM1, HSP90AB1, RPS2, CALR, PTMA, MED13L, HSP90B1, P4HA1, OGA, TMSB4X, DDIT4, PDIA6, HNRNPA1, BNIP3, RPS3, GOLGA4, COL1A2, FGFR1, CCNL1, NAMPT, YEATS2, SEPTIN11, ZNF292,
MAP4K5, TOP2A, H1-4, KLHDC10, ARHGAP12, H1-2, NUP58, TET1, ARHGAP21, PRELID2, MALSU1, ANP32B, CANX, PRRC2C, PRKDC, QKI, RAD23B, AKAP9, MAP3K2, PDIA3, EPRS1, PHC3, SRRM2, XPO1, MXI1,
RSBN1L, PPME1, ZMYM2, HIF1A, ZEB1, MIS18BP1, NFE2L1, VPS41, RNF145, PELI1, DHRS3, HNRNPR, CD70, SET, RNMT, TOP2B, VIRMA, SGCE, CASC3, RPS10, LUC7L2, MLEC, ANXA5, SUCO, HDAC3,
FAM13A, ELF2, PCCA, PIP5K1A, SETD5, DYNC1LI1, LSM14A, SF3B2, UBR5, SSBP2, ERO1A, SLMAP, HACD3, PNISR, DNAJC5, CALD1, WDR11, BTBD3, HACE1, ADM, HNRNPH3, GGNBP2, MARF1, CTNNA1, KTN1

Decreased expression (100):
- PRKG1 (protein kinase cGMP-dependent 1)
- CADM2 (cell adhesion molecule 2)
- PDE4D (phosphodiesterase 4D)
- HMGA2 (high mobility group AT-hook 2)
- TSHZ2 (teashirt zinc finger homeobox 2)
- VIM (vimentin)
- RPLP1 (ribosomal protein lateral stalk subunit P1)
- PEG10 (paternally expressed 10)
- TRIO (trio Rho guanine nucleotide exchange factor)
- GAPDH (glyceraldehyde-3-phosphate dehydrogenase)
- EGR1 (early growth response 1)
- AFF4 (ALF transcription elongation factor 4)
- HNRNPA2B1 (heterogeneous nuclear ribonucleoprotein A2/B1)
- SCD (stearoyl-CoA desaturase)
- ZFAND3 (zinc finger AN1-type containing 3)
- RPL34 (ribosomal protein L34)
- RPL35A (ribosomal protein L35a)
- VCL (vinculin)
- JMJD1C (jumonji domain containing 1C)
- TPK1 (thiamin pyrophosphokinase 1)
- GMDS (GDP-mannose 4,6-dehydratase)
- RPLP0 (ribosomal protein lateral stalk subunit P0)
- ARIH1 (ariadne RBR E3 ubiquitin protein ligase 1)
- TPT1 (tumor protein, translationally-controlled 1)
- TMSB10 (thymosin beta 10)
- TCF12 (transcription factor 12)
- SLC38A2 (solute carrier family 38 member 2)
- RNF216 (ring finger protein 216)
- TAS2R14 (taste 2 receptor member 14)
- EXOC4 (exocyst complex component 4)
- LPP (LIM domain containing preferred translocation partner in lipoma)
- RAB7A (RAB7A, member RAS oncogene family)
- USP34 (ubiquitin specific peptidase 34)
- SENP6 (SUMO specific peptidase 6)
- FAF1 (Fas associated factor 1)
- PKM (pyruvate kinase M1/2)
- MSRB3 (methionine sulfoxide reductase B3)
- PHF14 (PHD finger protein 14)
- LOC112694756 (uncharaterized LOC112694756)
- PARD3 (par-3 family cell polarity regulator)
- CTBP2 (C-terminal binding protein 2)
- EGFR (epidermal growth factor receptor)
- CDKAL1 (CDKAL1 threonylcarbamoyladenosine tRNA methylthiotransferase)
- FBXO11 (F-box protein 11)
- SUPT3H (SPT3 homolog, SAGA and STAGA complex component)
- RPS24 (ribosomal protein S24)
- DDX17 (DEAD-box helicase 17)
- FAM193A (family with sequence similarity 193 member A)
- STXBP5 (syntaxin binding protein 5)
- ASH1L (ASH1 like histone lysine methyltransferase)
- USP9X (ubiquitin specific peptidase 9 X-linked)
- DOCK3 (dedicator of cytokinesis 3)
- FTL (ferritin light chain)
- ATP11A (ATPase phospholipid transporting 11A)
- ELOVL5 (ELOVL fatty acid elongase 5)
- POTEF (POTE ankyrin domain family member F)
- NUFIP2 (nuclear FMR1 interacting protein 2)
- MKLN1 (muskelin 1)
- ACTN4 (actinin alpha 4)
- E2F3 (E2F transcription factor 3)
- LDHA (lactate dehydrogenase A)
- ZMIZ1 (zinc finger MIZ-type containing 1)
- FNDC3B (fibronectin type III domain containing 3B)
- WNK1 (WNK lysine deficient protein kinase 1)
- TEAD1 (TEA domain transcription factor 1)
- LATS2 (large tumor suppressor kinase 2)
- PRRC2B (proline rich coiled-coil 2B)
- ZNF644 (zinc finger protein 644)
- ACSL4 (acyl-CoA synthetase long chain family member 4)
- HMGA1 (high mobility group AT-hook 1)
- HSP90AA1 (heat shock protein 90 alpha family class A member 1)
- TULP4 (TUB like protein 4)
- CMIP (c-Maf inducing protein)
- ARID4B (AT-rich interaction domain 4B)
- RPL36 (ribosomal protein L36)
- INTS6 (integrator complex subunit 6)
- TASOR2 (transcription activation suppressor family member 2)
- HMGB1 (high mobility group box 1)
- VTI1A (vesicle transport through interaction with t-SNAREs 1A)
- EIF4G3 (eukaryotic translation initiation factor 4 gamma 3)
- ARF1 (ARF GTPase 1)
- XRCC5 (X-ray repair cross complementing 5)
- DNAJA1 (DnaJ heat shock protein family (Hsp40) member A1)
- MYOF (myoferlin)
- MED13 (mediator complex subunit 13)
- ZBTB20 (zinc finger and BTB domain containing 20)
- SHROOM3 (shroom family member 3)
- GNAQ (G protein subunit alpha q)
- MAPK8 (mitogen-activated protein kinase 8)
- SENP5 (SUMO specific peptidase 5)
- KPNA4 (karyopherin subunit alpha 4)
- CDK13 (cyclin dependent kinase 13)
- RSU1 (Ras suppressor protein 1)
- OLA1 (Obg like ATPase 1)
- AASS (aminoadipate-semialdehyde synthase)
- PPP1R9A (protein phosphatase 1 regulatory subunit 9A)
- PSMD1 (proteasome 26S subunit, non-ATPase 1)
- LARP4B (La ribonucleoprotein 4B)
- NSMCE2 (NSE2 SUMO ligase component of SMC5/6 complex)
- AGO3 (argonaute RISC catalytic component 3)

Set: Topotecan (hydrochloride)_AN3 CA
Topotecan (hydrochloride) perturbation in AN3 CA cell line (Tahoe Therapeutics)
